# CRCGN012_HEPG2_24H:A08

Organism: Homo sapiens
Source: Harmonizome dataset Carcinogenome Chemical Perturbation Carcinogenicity Signatures
Set type: small molecule perturbation
Association: gene-small molecule perturbation associations by differential expression of gene following small molecule perturbation
Measurement: gene expression by L1000 assay

dl-menthol 20.5 um perturbation at 24 h in HEPG2 (Carcinogenome)

Increased expression (27):
- TIAM1 (TIAM Rac1 associated GEF 1)
- PLCB3 (phospholipase C beta 3)
- CLPX (caseinolytic mitochondrial matrix peptidase chaperone subunit X)
- GPER1 (G protein-coupled estrogen receptor 1)
- CSK (C-terminal Src kinase)
- PPARG (peroxisome proliferator activated receptor gamma)
- IKBKE (inhibitor of nuclear factor kappa B kinase subunit epsilon)
- E2F2 (E2F transcription factor 2)
- SNAP25 (synaptosome associated protein 25)
- LAGE3 (L antigen family member 3)
- MAPKAPK5 (MAPK activated protein kinase 5)
- ABCC5 (ATP binding cassette subfamily C member 5)
- ANO1 (anoctamin 1)
- NUDT9 (nudix hydrolase 9)
- HSPA1A (heat shock protein family A (Hsp70) member 1A)
- CHN1 (chimerin 1)
- DYRK3 (dual specificity tyrosine phosphorylation regulated kinase 3)
- FZD7 (frizzled class receptor 7)
- SMARCD2 (SWI/SNF related BAF chromatin remodeling complex subunit D2)
- PLSCR3 (phospholipid scramblase 3)
- WDR6 (WD repeat domain 6)
- RECQL4 (RecQ like helicase 4)
- KIF14 (kinesin family member 14)
- WDTC1 (WD and tetratricopeptide repeats 1)
- AKT1 (AKT serine/threonine kinase 1)
- PAF1 (PAF1 component of Paf1/RNA polymerase II complex)
- RAD51C (RAD51 paralog C)

Decreased expression (28):
KDM3A, GNAS, MAP7, PCNA, MRPS2, FBXL12, DSG2, LAP3, TRIB3, HACD3, PCCB, THAP11, CASP7, ST6GALNAC2, IARS2, RPS4Y1, CNDP2, TARBP1, LDHD, DHRS7, DNM1L, HMGCS1, MAPK13, EIF5, SCAND1,
BEX4, CCNB2, DDIT4
